# HCN4

Organism: Homo sapiens
Source: CM4AI KOLF21J CRISPRi Gene Perturbation Atlas, Harmonizome

Up-regulated genes (266):
AANAT, ABCA10, ACOX2, ACRV1, ACSM1, ADAD2, ADAM28, ADAM29, ADCY4, ALDH3B2, ANGPTL8, ANXA1, APOA5, APOL6, AQP4, ARHGAP36, ARRDC5, ASB14, BBS1, BHLHA9, BMX, C3orf80, C9orf78, CAMKK1, CAMKV,
CARD14, CASKIN1, CATIP, CATSPERZ, CCL17, CCN1, CD69, CD8A, CD8B, CEP192, CETP, CFAP157, CFAP184, CHD8, CHRNA6, CIMIP2B, CLCNKB, CLDN2, CLDN34, CLEC20A, CLEC4E, CLEC4G, CLIC3, CLIC5, CNIH3,
CNN2, CNOT7, CNRIP1, CNTFR, COX7A2, CPZ, CRYAA, CSF1R, CTSS, CX3CR1, CXorf65, CYP2W1, CYTH4, DCHS2, DDX53, DEFB105A, DGKZ, DNAH6, DQX1, DSG4, DUSP11, DUSP8, EEF1AKMT2, EFEMP1, EMCN,
ENTHD1, ERVH48-1, F2, F5, FBLN7, FGF14, FGF17, FGF6, FIMP1, FMOD, FOCAD, FOLR1, FUT3, FZD9, GAD2, GALNT5, GBX1, GJA5, GLYCTK, GMFG, GOLGA6A, GOLGA8R, GP1BA, GP2, GPR101,
GPR149, GPR83, GPRASP3, GPRC5D, GRAP2, GSTT2, GUCY2F, GZMM, H4C14, HEPACAM, HIC1, HOXD10, HRH1, HSF4, HTR2C, IL1A, IL40, ITGAX, ITGB7, IZUMO4, KANSL1L, KCNA1, KCNJ5, KCNK7, KIF19,
KISS1, KL, KLF12, KLHL41, KLLN, KMO, KNG1, LOC124906892, LOC124909439, LRRC10B, LRRIQ3, LRRN4, LST1, LTBP2, LY6G6D, LY6H, LYNX1, MEIS2, MFAP5, MFSD1, MS4A15, MST1, MYLK2, MYO7A, NCOA1,
NDE1, NFIX, NMT1, NOTUM, NPAP1, NPFFR2, NPIPB13, NPR3, NXPE2, ODAPH, OIT3, OR10A2, OR3A3, OR52E5, PAWR, PCDHB8, PDE6C, PDK4, PDX1, PHACTR3, PKD2L1, PLA1A, PLA2G10, PLCZ1, PMIS2,
PPM1G, PPP2R3B, PRB2, PRKDC, PTBP2, PTGS1, PTPN22, R3HDML, RARRES1, RBMX2, RC3H1, RGS11, S100B, SBSN, SCG2, SEC22C, SEPTIN3, SERPINA10, SERPINB2, SH2B3, SHC4, SIGLEC16, SIRPB1, SLC22A8, SLC25A43,
SLC34A3, SLC46A3, SLC4A7, SLC5A12, SLC7A13, SMAP1, SMIM17, SMIM41, SP6, SPATA31G1, SPDYE9, SPEF1, ST6GALNAC2, STAB1, STAC3, STRIT1, STYXL2, SULT6B1, SVBP, SYNGR4, SYTL4, TAL2, TAS1R1, TBATA, TCEA3,
TCERG1L, TCF21, TDRD6, TESC, TEX29, TEX36, TEX53, TLE6, TLX2, TMEM128, TMEM270, TMPRSS11A, TMPRSS3, TMPRSS9, TOR3A, TRIM15, TRIM55, TRIM69, TSPAN16, UCK1, UPK3B, UROC1, VAX2, VPS4A, VTCN1,
VWC2L, WFDC6, ZBP1, ZC3H11A, ZC3H3, ZHX2, ZNF219, ZNF257, ZNF276, ZNF492, ZNF507, ZNF648, ZNF98, ZPBP, ZSCAN31, ZSWIM5
